Organism: Homo sapiens
Source: Enrichr library Kinase Perturbations from GEO
Set type: genes differentially expressed after knockdown, knockout, mutation or overexpression of the named gene
Resource: http://www.ncbi.nlm.nih.gov/geo/

Up-regulated or higher (300):
AADAT AAGAB ABI2 ADARB1 ADPRM AEN AGPAT3 AGPAT4 APH1A ARFRP1 ARL4A ARL6IP5 ARL8B ARPC5L ASCL3 ASNSD1 ATAD2B ATF2 ATF6 ATOH8 ATP5F1C ATP6AP1 BCAP29 BFAR BLOC1S2
BSDC1 C19orf12 CACNB1 CACYBP CAMK2G CAMLG CAND2 CAPSL CARD11 CASS4 CBS CCDC92 CCNL1 CD58 CDCA8 CEP41 CEP89 CFDP1 CFHR5 CGN CHST14 CLBA1 CLHC1 COMMD1 COMMD2
COMMD3 COPS8 CSNK1A1 CYP4F11 CZIB DBN1 DCAF8 DDA1 DDHD1 DELE1 DENND4B DES DMAC2 DNAAF2 DNAAF5 DNAJB12 DRG1 DUSP22 EBI3 EEF1E1 EIF3D EIF3E ELP3 EP300 ERCC4
ERRFI1 ESRP2 ESS2 ETS2 FAABTP FAM187A FAM219B FAM81A FANCF FBLIM1 FBXL12 FBXL2 FCF1 FEN1 FEV FLNC FOSL2 GABARAPL1 GALNT11 GATAD2A GCNT2 GEMIN7 GLT8D1 GLUL GOPC
GTF2A1 GTF3C1 H3-3B HAUS2 HELQ HGF HGS HLCS HNRNPH3 IFI27 INF2 INPP5E ITGA3 ITM2B ITPR3 KANK2 KCTD15 KHDRBS3 LARP4B LGALSL LPCAT2 LPIN1 LRRC42 MAFG MARCHF6
METTL13 METTL14 METTL3 METTL4 MFF MIS12 MKRN1 MRFAP1 MRPL1 MRPL13 MRPL27 MRPL34 MRPL52 MRPL9 MRPS15 MRPS7 MSANTD3 MSL3 MTFR1 MUL1 MUS81 NAA20 NAA30 NCAPG2 NCR2
NDUFS4 NDUFV2 NELFE NFKBIE NINJ2 NKAPD1 NSUN6 NUDC NUMB NUP93 ODF2L OSBPL2 PACC1 PCBD2 PCDH18 PCK2 PDLIM1 PEX26 PGBD1 PGS1 PHC3 PHKG1 PLPP6 PLXDC1 PLXNA4
PNISR PNLIPRP2 PNPO POGK POLDIP3 POLR1D POLR3GL PPP1R12A PPP1R26 PPP2R2D PRKAR1A PRKRIP1 PRKX PRMT6 PRRT2 PRSS27 PSEN1 PSMA4 PSMA5 PSMD4 PSME4 PTGR1 PTP4A2 PTTG1IP RAB11FIP1
RAB30 RAD51D RAMAC RASIP1 RASSF8 RBM22 RDH14 RECQL5 RELA RESF1 RFC1 RHOG RLIM RNASE4 RNF208 RNF44 RPL10A RPL15 RPL7 RPP14 RPP40 RPS7 RSRC2 RTN3 RWDD3
S100A16 S1PR3 SAP130 SCO2 SDHAF2 SEC62 SENP3 SERHL2 SERPINB8 SERTAD4 SETD1B SGCB SHTN1 SIGLEC11 SLC25A20 SLC35A1 SMN1 SNRPD3 SNX4 SRGAP2 SRRM2 SRSF3 ST13 STEAP3 STIM1
STPG1 STRADB STX2 SUPT3H SYNCRIP TACC3 TADA2A TAF1C TCHP TEP1 THAP1 TINF2 TLE1 TM2D3 TMEM185B TNFRSF4 TNIP2 TNRC6C TONSL TRIM27 TRIM4 TRIT1 TSLIG3A TSPAN3 TTC31
TUBB2A TWIST2 UBE2R2 UBIAD1 USP46 VASP VOPP1 VPS37B VPS37C VPS4B WDR33 WDR5 WDR77 YIPF4 ZBTB20 ZBTB47 ZC2HC1A ZC3H10 ZCCHC7 ZFHX3 ZMPSTE24 ZNF277 ZNF513 ZNF670 ZSCAN26

Down-regulated or lower (300):
ZSCAN5A, KATNA1, ULK3, MRPS28, ZCRB1, C18ORF21, SUMO1, ZNF692, COG3, BTRC, PLPP5, MITF, COPE, UBE2K, ACSS1, PHLPP2, ANAPC13, USP3, TBL1X, SLC35E1, FRA10AC1, OXSR1, FBXO28, FUT4, VKORC1,
MTMR12, DNAJC8, MTRF1, HSPA2, GSS, GCAT, ATP6V0E1, DYNLRB1, PRKAR1B, TTYH2, STRA13, ATP5MF, SERINC3, ZC3H13, TMEM41A, PRR34-AS1, SPIRE1, COPZ2, NPAS2, SRD5A3, PPP1CC, PCDH10, HPS1, PGRMC2, ORC6,
POLR2D, RAB34, SIPA1L1, MORC2, SF3B1, SEC61B, RANGRF, MSL1, B3GALNT1, CYFIP1, UBTF, EEF1AKMT1, MGA, LOC339803, ALDH18A1, FBXO10, CASK, KCTD2, ATPSCKMT, MOGS, TUBD1, FAM193A, DDX19B, HK3, NAA10,
NUDT1, TNFRSF14, GTF2H3, ARIH1, FOXC2, VPS26B, ELFN2, UBE2D1, PPIP5K1, ZFYVE9, BCAT1, PPP4R2, SNIP1, HINT3, PRKCD, PDLIM3, HAUS1, CDC37, RPS16, PCCB, SUMO3, SF3B5, NLGN4Y, KLHL20, PLA2G12A,
SARS1, VPS26A, WSB2, GINM1, RABL3, CCNT2, MPC1, TOMM40, DCAF13, RBBP4, GNB5, EMC8, TMEM183A, UACA, DFFB, NDUFA7, FBXO9, FKBP11, DECR2, TRIM37, C1orf50, FAM217B, NUDT11, PGAP6, LAMP2,
ARHGEF26, CROT, CHSY1, UQCRH, POPDC3, SNRPB2, HSD17B10, TIPRL, NDUFB2, COPS4, VTI1B, FOXD2, CD72, GFUS, IER3, ZDHHC4, CEP135, GTF2H2, SENP5, OR5I1, PON2, BABAM2, PHIP, AUH, ACP3,
IGF2BP2, NOL4L, UTP25, RBBP7, HARS1, INPP1, MTCH2, EIPR1, CRTC2, SLC30A1, NIPAL3, GRN, XPO5, RGS7, OAZ2, MTRFR, INPP4B, TOR1B, DERL1, IMMP2L, TENT4B, COX16, EAF1, DNTTIP1, ATP5MC3,
RBSN, RBM25, WDR89, SLTM, UQCR10, ATP1A1, PTEN, MLH1, BMAL2, PLCE1, YKT6, WWP2, PARD6A, IDE, LRTOMT, KDM2B, SDF4, DHRS7B, CRLF3, ME3, SLC3A2, IDH3A, NTN3, MID2, ERLIN2,
SLC22A4, PIBF1, TMEM50B, SMARCAD1, ZNF304, EXOSC2, TMEM127, ADGRL4, CAB39L, ALG2, ZNF185, PHAX, STAT3, RPS12, SLC39A9, ZNF398, NEK6, TMA7, FKBP4, DYRK2, APOLD1, TGOLN2, YBEY, ZNF346, DHRS3,
SRXN1, DNAJC7, FAM114A2, SIVA1, PAPOLA, ATXN7L3, RXYLT1, NBAS, RPL32, SSNA1, ALDH4A1, HDDC2, VAC14, PROCR, TMEM101, SOD1, EIF4EBP2, ERLEC1, BRF2, KRTAP4-12, MRPS18C, COMMD10, SPMAP2, TRIM26, GIMAP4,
CABLES1, STMN1, SLC1A4, EIF2B3, PITPNA, ZNF606, IMPA2, RPAP2, SSR1, CUL5, RPL41, AGGF1, PDCD2L, C5orf24, TEK, NPTX1, CHAC1, AMY2B, AFF4, MVB12B, SIAH2, ZNF552, CCDC47, ABCA10, RNGTT,
ELK1, RPS27, COL4A1, ZFP36, ZNF586, WDR41, THUMPD2, CPPED1, UBAP2, FERRY3, ALAS1, FARP1, UGT2B4, KLHL13, EMP3, CHST11, GOLGA7, REEP3, SELENOI, URI1, C1GALT1C1, XPO7, ATP13A2, TXNDC11, PIK3CA

Gene set: TEK_knockdown_122_GSE27869
Study: GSE27869
